Organism: Homo sapiens
Source: Harmonizome dataset NIBR DRUG-seq U2OS MoA Box Gene Expression Profiles
Set type: drug perturbation
Association: gene-drug perturbation associations by differential expression of gene following drug perturbation
Measurement: gene expression by RNA-seq

Decreased expression (1):
S100A10

Set: AA-61-KE62_10uM
Dose=10uM, 3-[2-[[6-(2-Methoxyethoxy)pyrazin-2-yl]amino]-5-(1,2,4-triazol-1-yl)-1,3-thiazol-4-yl]benzonitrile, Adenosine A2B Antagonists;Adenosine A3 Antagonists targeting ADORA2B, ADORA3 (Novartis, 9802217)
Link: https://pubchem.ncbi.nlm.nih.gov/compound/9802217
